CPC012 HT29 6H-BRD-K03857568-10.0
Homo sapiens, Enrichr library LINCS L1000 Chem Pert

Set type: genes differentially expressed after treatment with a drug or compound
Resource: https://clue.io/

Up-regulated or higher (11):
APBB2, CAPRIN1, CYP3A43, CYTH1, DHX29, DSG2, EDA, LPGAT1, PTK2B, RAB11FIP2, SMNDC1

Down-regulated or lower (7):
NR2E3, SMYD3, ABCD3, HFE, ENSA, KIR3DL1, NPAS1
